CPC008 HEPG2 6H-BRD-K70918941-10.0
Homo sapiens, Enrichr library LINCS L1000 Chem Pert

Set type: genes differentially expressed after treatment with a drug or compound
Resource: https://clue.io/

Up-regulated or higher (60):
ABCA1, ADCY2, ADH5, AGK, AHSA1, AHSG, ALDOB, ANXA11, AOX1, AP1M2, APEH, ARPC2, ASAP2, ATG9A, ATP6V1E1, ATXN1, B3GALT2, BBX, BNC2, C5, CASKIN2, CAT, CCL25, CD209, CDHR1,
CLN3, CYLD, DCTN5, DNAI2, DTL, EDA2R, ERGIC3, ERLIN1, ESR1, GAPDH, HDC, HEBP1, HLTF, HSPH1, INVS, LOXL1, NALF2, NOC2L, PLXNA1, POLD4, PRB1, PROS1, PTK2B, RGS5, RNF34,
RPAP1, RPL18, SH3BP5, SLC5A6, SMC1A, SOX11, SSTR3, SYNGR3, USP14, ZNF862

Down-regulated or lower (21):
- ACO2 (aconitase 2)
- ASAP1 (ArfGAP with SH3 domain, ankyrin repeat and PH domain 1)
- CALM1 (calmodulin 1)
- CCKBR (cholecystokinin B receptor)
- DPF2 (double PHD fingers 2)
- DTNA (dystrobrevin alpha)
- FZR1 (fizzy and cell division cycle 20 related 1)
- GINS2 (GINS complex subunit 2)
- GOLGA1 (golgin A1)
- HTR3A (5-hydroxytryptamine receptor 3A)
- ICAM3 (intercellular adhesion molecule 3)
- KIF22 (kinesin family member 22)
- LMX1B (LIM homeobox transcription factor 1 beta)
- MMP2 (matrix metallopeptidase 2)
- NRTN (neurturin)
- OGFRL1 (opioid growth factor receptor like 1)
- P2RY14 (purinergic receptor P2Y14)
- P2RY2 (purinergic receptor P2Y2)
- RENBP (renin binding protein)
- SEC63 (SEC63 protein translocation regulator)
- ZWILCH (zwilch kinetochore protein)
